CPC017 A549 24H-t 98475-10.0
Homo sapiens, Enrichr library LINCS L1000 Chem Pert

Set type: genes differentially expressed after treatment with a drug or compound
Resource: https://clue.io/

Up-regulated or higher (76):
- AAK1 (AP2 associated kinase 1)
- ABCE1 (ATP binding cassette subfamily E member 1)
- ABI2 (abl interactor 2)
- ABL1 (ABL proto-oncogene 1, non-receptor tyrosine kinase)
- AICDA (activation induced cytidine deaminase)
- AMACR (alpha-methylacyl-CoA racemase)
- AMZ2 (archaelysin family metallopeptidase 2)
- AOX1 (aldehyde oxidase 1)
- APEH (acylaminoacyl-peptide hydrolase)
- API5 (apoptosis inhibitor 5)
- APOBEC3A (apolipoprotein B mRNA editing enzyme catalytic subunit 3A)
- ARHGAP28 (Rho GTPase activating protein 28)
- ATN1 (atrophin 1)
- ATP6V0E1 (ATPase H+ transporting V0 subunit e1)
- ATXN7L1 (ataxin 7 like 1)
- B3GALT4 (beta-1,3-galactosyltransferase 4)
- BATF (basic leucine zipper ATF-like transcription factor)
- BAZ2A (bromodomain adjacent to zinc finger domain 2A)
- BBIP1 (BBSome interacting protein 1)
- BHLHE40 (basic helix-loop-helix family member e40)
- CA12 (carbonic anhydrase 12)
- CACNA1D (calcium voltage-gated channel subunit alpha1 D)
- CASP6 (caspase 6)
- CAST (calpastatin)
- CBFA2T2 (CBFA2/RUNX1 partner transcriptional co-repressor 2)
- CCDC144A (coiled-coil domain containing 144A)
- CCKAR (cholecystokinin A receptor)
- CCKBR (cholecystokinin B receptor)
- CDC20 (cell division cycle 20)
- CDK2 (cyclin dependent kinase 2)
- CDK4 (cyclin dependent kinase 4)
- CFAP45 (cilia and flagella associated protein 45)
- CHRDL1 (chordin like 1)
- CIZ1 (CDKN1A interacting zinc finger protein 1)
- CLCNKB (chloride voltage-gated channel Kb)
- CLPX (caseinolytic mitochondrial matrix peptidase chaperone subunit X)
- CLTA (clathrin light chain A)
- CR2 (complement C3d receptor 2)
- CRBN (cereblon)
- CREB1 (cAMP responsive element binding protein 1)
- CYP2E1 (cytochrome P450 family 2 subfamily E member 1)
- DLGAP1 (DLG associated protein 1)
- DLGAP4 (DLG associated protein 4)
- DNAJC15 (DnaJ heat shock protein family (Hsp40) member C15)
- DNAJC9 (DnaJ heat shock protein family (Hsp40) member C9)
- DSG2 (desmoglein 2)
- EP400 (E1A binding protein p400)
- GHR (growth hormone receptor)
- GMNN (geminin DNA replication inhibitor)
- GNAI3 (G protein subunit alpha i3)
- GNB5 (G protein subunit beta 5)
- GNL3L (G protein nucleolar 3 like)
- GUCY1B1 (guanylate cyclase 1 soluble subunit beta 1)
- IFT122 (intraflagellar transport 122)
- KAZN (kazrin, periplakin interacting protein)
- L1CAM (L1 cell adhesion molecule)
- MACF1 (microtubule actin crosslinking factor 1)
- MAP4K5 (mitogen-activated protein kinase kinase kinase kinase 5)
- MSH6 (mutS homolog 6)
- NAXD (NAD(P)HX dehydratase)
- NOTCH1 (notch receptor 1)
- NR0B1 (nuclear receptor subfamily 0 group B member 1)
- NR0B2 (nuclear receptor subfamily 0 group B member 2)
- NR4A1 (nuclear receptor subfamily 4 group A member 1)
- OTOF (otoferlin)
- PAGR1 (PAXIP1 associated glutamate rich protein 1)
- PLXNA1 (plexin A1)
- PMAIP1 (phorbol-12-myristate-13-acetate-induced protein 1)
- PNOC (prepronociceptin)
- RFX1 (regulatory factor X1)
- SLC38A7 (solute carrier family 38 member 7)
- STAMBP (STAM binding protein)
- STK10 (serine/threonine kinase 10)
- TAPBPL (TAP binding protein like)
- TG (thyroglobulin)
- VIPAS39 (VPS33B interacting protein, apical-basolateral polarity regulator, spe-39 homolog)

Down-regulated or lower (30):
ZNF79, EIF2S2, AURKA, REX1BD, ZNHIT6, ZNF862, ADAMTS7, BAHCC1, ATG9A, CALU, BABAM2, ZSCAN12, BSPRY, ZNF783, CXCL13, ZNF787, ATP5MJ, ZNHIT3, CORO1A, ST7, IGHM, PPP1R17, ZNHIT2, CHD7, ADCY2,
BRD4, SLC5A6, FPGT, SMAD3, ZNF586
